Signature: VANADATE
Species: Homo sapiens
Database: PTMsigDB
Category: sites that change under a treatment, curated by PhosphoSitePlus

Proteins with sites that go up (16):
- EZR (ezrin): Y478 up; PMID 15623525, 18046454
- MAPK1 (mitogen-activated protein kinase 1): T185 up; Y187 up; PMID 18045996, 17409387, 16464862, 17190791, 16250012, 24363437 and 1 more
- NFKBIA (NFKB inhibitor alpha): Y42 up; PMID 8797825, 12432072, 11231305, 10722693
- DAG1 (dystroglycan 1): Y892 up; PMID 10769203, 20512930
- PTK2 (protein tyrosine kinase 2): Y397 up; PMID 12754219, 12087088, 11857088
- AKT1 (AKT serine/threonine kinase 1): S473 up; T308 up; PMID 12149249, 12014987, 11598301, 18687633, 12438239, 20840866 and 2 more
- RAPGEF1 (Rap guanine nucleotide exchange factor 1): Y504 up; PMID 15320955, 20581864
- EGFR (epidermal growth factor receptor): Y1172 up; PMID 15901825, 26929352
- SLC4A1 (solute carrier family 4 member 1 (Diego blood group)): Y8 up; Y904 up; Y359 up; Y21 up; PMID 10942405, 12070037, 18827007
- PRKD1 (protein kinase D1): S738 up; S742 up; PMID 17389598, 15024053
- PECAM1 (platelet and endothelial cell adhesion molecule 1): Y690 up; Y713 up; PMID 15201144, 9312087
- MAPK14 (mitogen-activated protein kinase 14): T180 up; Y182 up; PMID 17409387, 16464862
- PLCG2 (phospholipase C gamma 2): Y1197 up; Y1217 up; Y753 up; Y759 up; PMID 15184383, 15509800
- SRC (SRC proto-oncogene, non-receptor tyrosine kinase): Y419 up; PMID 15623525, 25585026
- MAPK3 (mitogen-activated protein kinase 3): T202 up; Y204 up; PMID 12014987, 18045996, 17409387, 16464862, 16250012, 24363437 and 2 more
- PDPK1 (3-phosphoinositide dependent protein kinase 1): Y373 up; Y376 up; Y9 up; PMID 12738763, 11481331, 18024423, 11054117
